Organism: Homo sapiens
Source: Enrichr library LINCS L1000 Chem Pert
Set type: genes differentially expressed after treatment with a drug or compound
Resource: https://clue.io/

Up-regulated or higher (71):
PTN HSPG2 RAB11B KAT8 BZW1 INPP5B PNMA2 LHCGR ZWILCH ACTG1 ITGB1BP1 ANKRA2 CMPK1 APMAP RTN3 CDC14B STK38 LDAH GTF2H2B FAM131B CFLAR ENPP1 BTD SLC27A3 PHKA1
DOCK6 FLJ42627 BHMT2 ARSD COG7 YRDC CMAS AQP1 MYO10 LOC100508797 ATP2B2 ASRGL1 MAP7 PIN1 PDGFRA EDEM1 TMEM230 CLEC1B AASS CPNE3 ABR KCND3 IFT122 ALDOA KCNMA1
LAMB4 NPHP4 ITCH HLA-DRA CTNS WASHC3 DCAF11 ALDH9A1 PGAM1 TCP10L3 IL16 PNP CTAG2 ZNF329 NSUN6 HUS1 MRPS16 MLN APOOL PRPH ATG9A

Down-regulated or lower (51):
GM2A, TFDP1, DAXX, ZNHIT2, EPB41L2, ARHGAP4, COL10A1, CD40, GPATCH8, SKP1, FTSJ1, GLP1R, ACSBG1, CA14, CEP104, DUSP1, DICER1, CIB2, CRB1, COMT, ZNF783, NPRL3, CYP3A7, ATP2A3, GATA3,
OXCT1, CHRNB1, BAD, ASMT, ARHGAP35, APBB2, CAPN10, ACTL8, CDKL5, ATXN7L1, ARL2BP, CLDN7, GRIP2, CSNK1G1, PSME2, CASP10, ASGR2, GOLPH3L, COL5A1, ZSCAN12, ADCY2, HCG4, IFRD1, ST8SIA3, ARL6IP4,
CEP72

Set: CPC006 SW620 6H-4-demethoxydaunorubicin hydrochloride (65)-0.08
